# fetal alcohol spectrum disorder DOID-0050696 mouse GSE34305 sample 526

Organism: Mus musculus
Source: Enrichr library Disease Perturbations from GEO
Set type: genes differentially expressed in disease samples or models against controls
Resource: http://www.ncbi.nlm.nih.gov/geo/

Up-regulated or higher (280):
1700018F24Rik, 1700034H15Rik, 1700086D15Rik, 2200002D01Rik, 2310057J18Rik, 2310067E19Rik, 2410024N13Rik, 4833422C13Rik, 4930466F19Rik, 4933409K07Rik, 7120432I05Rik, 9330155M09Rik, 9530091C08Rik, A130014H13Rik, A330023F24Rik, A730017L22Rik, A930011G23Rik, Adam4, AF357355, Apex2, Asphd1, AY512949, Aym1, B230325K18Rik, Bach2os,
BC005561, BC048546, BC051076, Bglap, Brcc3dc, Btg2, C130023O10Rik, Ca6, Cacng1, Capn11, Ccl20, Ccl28, Ccn5, Cd200r2, Cfp, Cga, Chrm4, Col14a1, Col26a1, Crisp1, Cyp2d10, D230041D01Rik, Dcpp3, Defa-rs12, Defb13,
Defb25, Defb46, Dmbt1, Dnase1l2, Dnm3os, Dusp1, Dym, E030047D23Rik, Egr1, Egr2, F630048H11Rik, F730021E23Rik, F830001A07Rik, Fam110b, Fam170b, Fos, Fosl2, Fras1, Frmd6, Frmd7, Gadd45b, Gdap10, Gh, Ghrhr, Gm10048,
Gm10069, Gm10400, Gm10484, Gm10548, Gm13629, Gm14743, Gm14744, Gm15455, Gm16287, Gm16498, Gm20274, Gm2192, Gm4553, Gm5089, Gm5114, Gm5592, Gm9911, Gpihbp1, Gpr21, Gpr31b, H2-Q6, Hamp, Hamp2, Ifna12, Ifna14,
Ifna16, Ifnl3, Insl5, Kansl1, Klk14, Krtap1-3, Krtap10-10, Krtap10-22, Krtap17-1, Krtap2-20, Krtap31-2, Krtap4-8, Krtap4-9, Krtap5-1, Krtap5-3, Krtap5-4, Lcn11, Lcn3, Lcn4, Lncpint, LOC100505091, Sap25, Mageb16-ps1, Mars2, Meg3,
Mettl23, Mir107, Mir128-1, Mir128-2, Mir138-2, Mir143, Mir155, Mir15a, Mir181b-1, Mir181d, Mir194-1, Mir23a, Mir23b, Mir24-1, Mir27a, Mir297b, Mir29b-2, Mir300, Mir329, Mir330, Mir337, Mir340, Mir341, Mir342, Mir344,
Mir34c, Mir365-2, Mir369, Mir377, Mir380, Mir382, Mir383, Mir384, Mir410, Mir412, Mir449a, Mir449c, Mir485, Mir487b, Mir490, Mir494, Mir505, Mir539, Mir540, Mir598, Mir665, Mir667, Mir669b, Mir669c, Mir672,
Mir674, Mir679, Mir680-3, Mir687, Mir690, Mir703, Mir708, Mir7b, Mir9-1, Mrps12, Mup4, Mup5, Mup6, Myo16, Nedd4, Nktr, Arc, Npas4, Npff, Nr4a1, Nr4a3, Obp1a, Obp2a, Obp2b, Or10ad1c,
Or10s1, Or11h7, Or12k8, Or13c7e, Or13p5, Or1e29, Or2ag18, Or2ak4, Or2o1, Or3a1b, Or4c11b, Or4f14b, Or4s2b, Or51r1, Or5a3, Or5ac21, Or5al7, Or5d44, Or6c8, Or6c8b, Or8b42, Or8g52, Or8j3, Or9s14, Pate11,
Pate12, Phf11a, Phxr1, Phxr4, Pnet-ps, Pomc, Pou5f2, Ppy, Prl, Rdh9, Rian, Rn4.5s, Rtl1, Scgb2b26, Scgb2b27, Sik1, Sinhcaf, Slc39a2, Slc6a20b, Snora30, Snord115, Snord14d, Snord14e, Snord8, Speer8-ps1,
Spn, Spryd3, Sry, Svs3a, Tas2r126, Tas2r135, Tas2r144, Tbrg3, Tcl1b1, Tcl1b5, Tiaf2, Tm6sf2, Tmem217, Tnfsf15, Trav3-3, Trbv1, Trim68, Uggt2, Vmn1r189, Vmn2r14, Vmn2r54, Vmn2r84, Vmn2r9, Vpreb1a, Vwf,
Wfdc18, Wfdc21, Wnt9a, Xlr4c, Zfp1000

Down-regulated or lower (320):
1700091H14Rik, 1810010H24Rik, AA987161, Acsf3, Adh1, Alg12, Alox12b, Amacr, Ankrd49, Anpep, Anxa3, Dao, Ap5b1, Aqp6, Arhgef12, Armcx6, As3mt, B330016D10Rik, Bbox1, BC024978, BC026585, Bcar3, Bche, Bpifa1, Bpifb3,
Bpifb9a, Bpifb9b, Brf2, Btbd35f12, Btbd35f2, Btbd35f5, Ca12, Ca13, Casp6, Cbr2, Ccnjl, Cd59a, Cd74, Cdh19, Ceacam1, Cebpa, Cfap119, Chac1, Cldn1, Clec2l, Cmbl, Cmtm4, Coa7, Commd2, Comtd1,
Cox19, Cox8b, Cp, Crtap, Ctsc, Cttn, Cyp2a5, Cyp2f2, Cyp2g1, D16Ertd472e, D630004N19Rik, Dcun1d5, Defb11, Det1, Dkc1, Dmac2, Dnph1, Dohh, Drc7, Dsg1c, Dusp28, Eapp, Ecrg4, Eef1akmt1, Efhc2,
Endov, Eng, Epn3, Eva1a, Fam216b, Fbln5, Fbxo6, Fgfrl1, Fhdc1, Fign, Fkbpl, Fmod, Frat1, Fzd7, Galnt6, Gbp7, Gcnt4, Glra3, Gm10375, Gm10670, Gm20747, Gm20806, Gm20809, Gm20815, Gm20831,
Gm20852, Gm20854, Gm20865, Gm20917, GMCL1L, Gmnc, Gng11, Gpr173, Gpr25, Gpr84, Gprin1, Gpx6, Gpx8, Gstm6, Gtpbp10, Gucd1, H2-K1, H2ac4, H2ax, H2bc14, H2bc27, Haus2, Hmgn5, Hoxa5, Hoxb5,
Ifit3b, Immp2l, Iqub, Isl1, Itpkb, Kbtbd4, Kbtbd8, Kcnj13, Kl, Lgals3bp, Limd1, Lin9, Lipt2, Ly96, Lyz2, Mc5r, Med18, Mettl15, Mir1839, Mrpl13, Mrpl22, Mrpl46, Mrpl52, Mrps14, Mrps17,
Msantd5f6, Msrb1, Mup2, Mup7, Myoc, Naglu, Ndufa1, Nhp2, Nmnat1, Nptx2, Nqo1, Ear2, Nt5c1a, Ntf3, Ntmt1, Nuak1, Nudcd2, Nudt11, Nxn, Oaz2, Ogn, Or2t48, Or51f2, Or52e19b, Or7e165,
Or8b40, Or8b41, Or8g2, Otx2, Papss2, Parvg, Pcdhb2, Pcgf1, Pcolce, Perp, Pex10, Pex11a, Pfn4, Pla2g5, Plekhd1, Plk5, Pnp, Pola2, Polr2d, Pon1, Pon3, Pou3f4, Ppa2, Ppp1r17, Prg4,
Prim2, Pros1, Try4, Psme2, Psme2b, Pwwp2b, Rab37, Rdh5, Reg3g, Relt, Rfc4, Rfesd, Rhoj, Scarna13, Scgb1c1, Sdhd, Sec22c, Selenos, Septin10, Serpina3n, Serpinb9, Serping1, Sgms1os1, Slc13a3, Slc15a2,
Slc18a3, Mup1, Slc25a19, Slc2a12, Slc2a5, Slc35c1, Slc35g2, Slc4a5, Slc5a7, Slc66a3, Slc6a13, Slco2a1, Snora16a, Snora31, Snora65, Snora73a, Snora73b, Snx24, Sostdc1, Sox18, Srfbp1, Ssna1, Ssty1, Ssty2, Stap2, Stom,
Stoml3, Tacr3, Tbc1d17, Tbc1d7, Tc2n, Tedc2, Tfap2b, Tfap2d, Timm21, Tlr13, Tmem107, Tmem19, Tmem53, Tmem60, Tmem98, Tnfrsf1a, Tox3, Tradd, Trhr, Trim62, Tuft1, Txndc5, Ubl5b, Ucma, Ucp2,
Uprt, Vat1, Vgll3, Vmn1r-ps79, Vmn1r100, Vmn1r111, Vmn1r114, Vmn1r127, Vmn1r132, Vmn1r139, Vmn1r142, Vmn1r143, Vmn1r148, Vmn1r149, Vmn1r151, Vmn1r152, Vmn1r155, Vmn1r157, Vmn1r158, Vmn1r179, Vmn1r93, Vmn2r43, Vmn2r75, Wdr53, Ydjc,
Zfp105, Zfp382, Zfp39, Zfp455, Zfp472, Zfp51, Zfp518a, Zfp560, Zfp575, Zfp595, Zfp708, Zfp72, Zfp758, Zfp85, Zfp865, Zfp979, Zfp991, Zmat5, Zscan18

Study: GSE34305
